Set: Norepinephrine (hydrochloride)_H4
Species: Homo sapiens
Database: Harmonizome dataset Tahoe Therapeutics Tahoe 100M Perturbation Atlas
Description: Norepinephrine (hydrochloride) perturbation in H4 cell line (Tahoe Therapeutics)
Set type: drug perturbation
Association: gene-drug perturbation associations by differential expression of gene following drug perturbation
Measurement: gene expression by RNA-seq

Increased expression (100):
ZC3HAV1, PLOD2, PDE4D, NALF1, COL6A3, NLGN1, HNRNPA2B1, LDHA, FN1, VCL, TIMP3, GRB10, HLA-B, SDK1, TRIO, PTK2, EXT1, ZSWIM6, HIP1, IGFBP5, RIGI, FGF13, SMC4, UBASH3B, PDLIM5,
HLA-A, CD55, TOP2A, SEMA3A, HIPK2, WWOX, HMGA2, GNB1, ANLN, SFTPA2, ACTG1, PTPRD, SDC4, CLIC4, ASPM, ASPH, KTN1, POFUT4, DST, KYNU, FAM20C, NAV1, CHRM3, PSD3, PLCB1,
PRIM2, CEP128, SH3KBP1, SYNE2, ITGB3BP, FBXL7, FMNL2, RRM2, PITPNC1, WSB1, GLCCI1, NAV2, SPAG9, B2M, ECE1, XYLT1, RPL23, DOCK7, INTS6, PMAIP1, MAP4K4, ABL2, USP9X, MCL1, SVIL,
PARP14, GNG12, MRC2, RALY, C1S, DOCK1, AGAP1, VIM, GBE1, SERPINE1, MYO1E, DDX60, RUNX1, CD44, TPT1, LMO7, APP, DENND1A, AGO2, GFPT2, GRAMD1B, MYCBP2, RACK1, ST3GAL3, SATB2

Decreased expression (100):
- HSPA5 (heat shock protein family A (Hsp70) member 5)
- GAPDH (glyceraldehyde-3-phosphate dehydrogenase)
- CXCL8 (C-X-C motif chemokine ligand 8)
- FTL (ferritin light chain)
- GOLGA4 (golgin A4)
- AHNAK (AHNAK nucleoprotein)
- GARS1 (glycyl-tRNA synthetase 1)
- HSP90AB1 (heat shock protein 90 alpha family class B member 1)
- NDRG1 (N-myc downstream regulated 1)
- GOLGB1 (golgin B1)
- SBF2 (SET binding factor 2)
- PDIA3 (protein disulfide isomerase family A member 3)
- P4HB (prolyl 4-hydroxylase subunit beta)
- HSP90B1 (heat shock protein 90 beta family member 1)
- EGFR (epidermal growth factor receptor)
- LOX (lysyl oxidase)
- MT1X (metallothionein 1X)
- RPLP1 (ribosomal protein lateral stalk subunit P1)
- TNNC1 (troponin C1, slow skeletal and cardiac type)
- ANKRD17 (ankyrin repeat domain 17)
- SCFD2 (sec1 family domain containing 2)
- LOC112694756 (uncharaterized LOC112694756)
- AVL9 (AVL9 cell migration associated)
- ATP13A3 (ATPase 13A3)
- FTH1 (ferritin heavy chain 1)
- AKAP12 (A-kinase anchoring protein 12)
- TMSB10 (thymosin beta 10)
- VEGFA (vascular endothelial growth factor A)
- NAMPT (nicotinamide phosphoribosyltransferase)
- PIK3C2A (phosphatidylinositol-4-phosphate 3-kinase catalytic subunit type 2 alpha)
- COPA (coat protein complex I subunit alpha)
- BIRC6 (baculoviral IAP repeat containing 6)
- CANX (calnexin)
- PKM (pyruvate kinase M1/2)
- CADM1 (cell adhesion molecule 1)
- MAP1B (microtubule associated protein 1B)
- USP47 (ubiquitin specific peptidase 47)
- RPL35A (ribosomal protein L35a)
- LRRC49 (leucine rich repeat containing 49)
- ZCCHC7 (zinc finger CCHC-type containing 7)
- COPB1 (coat protein complex I subunit beta 1)
- SRRM2 (serine/arginine repetitive matrix 2)
- RARS1 (arginyl-tRNA synthetase 1)
- GOLGA3 (golgin A3)
- TTC3 (tetratricopeptide repeat domain 3)
- COG5 (component of oligomeric golgi complex 5)
- BRD4 (bromodomain containing 4)
- COPB2 (coat protein complex I subunit beta 2)
- LIMA1 (LIM domain and actin binding 1)
- MON2 (MON2 regulator of endosome-to-Golgi trafficking)
- URI1 (URI1 prefoldin like chaperone)
- HDLBP (high density lipoprotein binding protein)
- PRRC2C (proline rich coiled-coil 2C)
- LPP (LIM domain containing preferred translocation partner in lipoma)
- MDM2 (MDM2 proto-oncogene)
- SEC24D (SEC24 homolog D, COPII component)
- SCAF11 (SR-related CTD associated factor 11)
- CNOT2 (CCR4-NOT transcription complex subunit 2)
- PHF14 (PHD finger protein 14)
- RPS2 (ribosomal protein S2)
- HELZ (helicase with zinc finger)
- BTRC (beta-transducin repeat containing E3 ubiquitin protein ligase)
- ANKIB1 (ankyrin repeat and IBR domain containing 1)
- PABPC1 (poly(A) binding protein cytoplasmic 1)
- DCLK2 (doublecortin like kinase 2)
- GSK3B (glycogen synthase kinase 3 beta)
- RPS25 (ribosomal protein S25)
- AKAP9 (A-kinase anchoring protein 9)
- SPTY2D1 (SPT2 chromatin protein domain containing 1)
- ZNF292 (zinc finger protein 292)
- CLINT1 (clathrin interactor 1)
- KLF7 (KLF transcription factor 7)
- EIF2AK1 (eukaryotic translation initiation factor 2 alpha kinase 1)
- SEC61A1 (SEC61 translocon subunit alpha 1)
- AKAP13 (A-kinase anchoring protein 13)
- ACBD3 (acyl-CoA binding domain containing 3)
- SEC22A (SEC22 homolog A, vesicle trafficking protein)
- HUWE1 (HECT, UBA and WWE domain containing E3 ubiquitin protein ligase 1)
- RPL37A (ribosomal protein L37a)
- FAF2 (Fas associated factor family member 2)
- RBAK-RBAKDN (RBAK-RBAKDN readthrough)
- MAP4 (microtubule associated protein 4)
- ERLEC1 (endoplasmic reticulum lectin 1)
- GNAS (GNAS complex locus)
- LMAN1 (lectin, mannose binding 1)
- GPR107 (G protein-coupled receptor 107)
- TXNIP (thioredoxin interacting protein)
- FNBP4 (formin binding protein 4)
- TBC1D23 (TBC1 domain family member 23)
- SRP54 (signal recognition particle 54)
- KMT2E (lysine methyltransferase 2E (inactive))
- RPL18 (ribosomal protein L18)
- DDX18 (DEAD-box helicase 18)
- MAP1LC3B (microtubule associated protein 1 light chain 3 beta)
- TMEM39A (transmembrane protein 39A)
- FXR1 (FMR1 autosomal homolog 1)
- PRRC1 (proline rich coiled-coil 1)
- PRKRIP1 (PRKR interacting protein 1)
- TRAM1 (translocation associated membrane protein 1)
- RNF216 (ring finger protein 216)
